Set: BF-94-CQ58_1uM
Species: Homo sapiens
Database: Harmonizome dataset NIBR DRUG-seq U2OS MoA Box Gene Expression Profiles
Description: Dose=1uM, 4-bromo-2-(4-isopropylphenyl)-7-methoxy-1-(2-methoxyethyl)-5-((2-(methylthio)pyridin-3-yl)methyl)-1H-benzo[d]imidazole, Calcium-Sensing Receptor (CaSR) Antagonists;Parathyroid Hormone Secretion Stimulants targeting CASR (Novartis, 24753618)
Link: https://pubchem.ncbi.nlm.nih.gov/compound/24753618
Set type: drug perturbation
Association: gene-drug perturbation associations by differential expression of gene following drug perturbation
Measurement: gene expression by RNA-seq

Increased expression (257):
LGALS3BP, SNRPB, KRT17, MYL6, PDLIM4, ATOX1, LMNA, UBE2C, RPS15, SSR4, SNRPD2, TPM2, TBCB, SEC61A1, RPLP2, NDUFA3, HSPB1, PRPF8, HSD17B10, NDUFA13, BCAR1, RPL37A, SNRPA, RPS5, TAGLN,
TIMP1, NDUFB10, BOP1, EIF5AL1, EIF3G, UBXN1, PSMC3, PLEC, SRMS, RABAC1, GAPDH, PAFAH1B3, SNX8, CCT7, UBA1, MDK, ADRM1, HMGA1, SCAND1, ZYX, SCYL1, MFAP2, CST3, KLHDC3, GSDMD,
RPL18, TMEM160, POLR2J, NDUFA11, BLVRB, PTOV1, MZT2A, AP2S1, COX6B1, NUDT1, TUFM, ARL2, GPC1, MVP, BOK, SAA2, PPP4C, HYAL2, GET3, PPIB, RNASEH1, GTPBP6, EXOSC4, GRN, P4HB,
ZNRD2, INTS1, RPL28, NAA10, ACTN4, CD81, SLC3A2, UNC13D, CTSD, PMEPA1, TPGS1, YDJC, NDUFB7, IMPDH2, PIH1D1, LSR, SLC22A17, MAP3K14, HGS, PTPRA, MOGS, PNKP, CLU, CIB1, LTBR,
CALR, NDUFA9, RANGAP1, INTS11, KRT81, EGFL7, NDUFS8, C19orf81, POLR2E, RPS27, EEF1A2, WDR46, NME3, SEM1, NT5C, KCNN4, BUD31, CYB5R3, CSDC2, SPATA20, ATP5F1D, PPP1CA, WNT6, TRAP1, TIMM17B,
FAAP20, FTL, RNASEK, POLR2L, PRPF19, PLXNB2, DYNLRB1, LINC02762, S100A6, SDC4, TRMT61A, MBOAT7, RRP9, PLIN3, VPS51, ROMO1, CDC20, PHPT1, VPS28, FUS, EIF3C, DNLZ, TMEM222, COX5B, GALK1,
HACL2, TUBB, TUBA3C, FARSA, PYCR1, TRPC4AP, ATP5ME, TGFB1I1, RBM38, C12orf57, PPP1R13L, CARM1, CALU, MAP2K2, MOV10, CDC34, ALKBH7, EHBP1L1, TNPO2, RPL15, SNRNP70, BSG, AXL, CUX1, RPL18A,
PSMD3, DNAJB12, ISG20, FXYD5, RPS3, CNFN, SLC1A5, MAP7D1, MINDY4, TXNRD2, NSUN5, FKBP2, MRPL30, BCR, TNIP1, PHGDH, BLOC1S1, PLPP2, CTU1, ZFPL1, MRPL12, PRPF31, RASSF7, CCNI, CCDC12,
SCAMP3, EPHX1, EPHA2, FUOM, THOC6, MYDGF, BIN3, YIF1A, PRKCA, RUVBL1, CYBC1, TAF10, HSPBP1, TAGLN2, MED15, MICOS13, ATAD3A, ETHE1, S100A9, SLC33A2, PCOLCE, KRT75, GPR137, TMEM120A, CASQ1,
TBC1D25, PRDX5, HM13, EIF4EBP1, SREBF1, NAT14, PNPLA6, CISD1, CDT1, PHB2, B3GAT3, TP53I3, ZNF219, MAPKAPK2, SLC75A1, LSM7, TNNI3, CLTB, RBBP7, WDR18, CDK11A, UBTF, RCC1L, TWF2, NPDC1,
ECI1, ARC, PRR11, MAGED2, FLAD1, NIPSNAP1, RPS15A

Decreased expression (742):
PDCD2, GRSF1, CLPTM1L, ZCCHC3, RPL12, MRPS6, PITPNA, SRSF3, HMGN3, ARL6IP1, PRAME, IFT52, ADNP2, RPS6, BZW2, BEX3, DDX1, GSPT1, RNF115, RPL9, CHCHD1, SLC25A21, RPS8, ACTG1, DRC4,
CEP76, TMEM167A, DHRS2, TYMS, GINS1, CYCS, RIOX1, ATPAF1, DPH3, GNAS, WDR45, TUBB6, GOLT1A, NDUFA1, RPS12, RPS23, LDHA, PCLAF, COLEC12, ORMDL1, SNX12, YWHAQ, DKK3, EIF1, KIF1C,
SFT2D1, RPS20, ARPP19, GTF3C6, RAN, TUSC3, RPN2, METTL21A, ATP5PB, LRR1, NUP85, OSBPL10, DPY30, PPIF, CBFB, HLA-B, HEMK1, YBX3, GNG12, CD164, SRSF9, MRPL33, SNX24, RSRC2, NABP1,
ENOPH1, SGPL1, RSL24D1, GLRX5, POLR3E, PPP1CC, RPS27A, GSK3B, TPM1, URI1, ZNF207, PSMB5, TNFAIP1, IPO7, HIGD1A, CALM2, TGFB2, RXRA, CDC42BPA, DYNLL1, DNAJA2, CCNA2, TPT1, RPL23, CFH,
RPL5, FYTTD1, MORF4L1, MTHFD2, EPB41L2, NDUFB2, SRSF2, YBX1, TAF7, HNRNPC, RAB5A, EEF1A1, COX5A, ANTXR1, GTF3A, HNRNPH1, PSMD11, ARPC3, BLOC1S6, EIF3L, DNAJC30, DIS3L2, UBE4B, CRKL, PCLO,
EXOC5, BEST1, NOTCH2, CENPN, RPL27A, TGFBR2, GTF2H1, VIM, NME2, RRAS2, RPL10A, RNF11, BRF2, RCCD1, COTL1, XPO1, AURKA, TXNL4A, SMIM12, ANXA5, MAD2L1, FSTL1, PGRMC1, JPH3, NACA,
NLRP2B, TMEM126B, TMED3, MRPL3, RPS13, RRAD, JPT2, NIPA1, PSMA1, COPS4, PSAT1, ORC6, MTPN, UQCRH, UBL4A, STMN1, KLF10, RPL36AL, MGME1, HDAC2, CNBD2, ERBIN, DPM1, TMEM167B, IFT57,
DHX9, SAV1, DPP8, RAB5IF, ITGB3BP, UBE2J1, CCNC, GHITM, SMIM19, GNB5, HJURP, ATP5PF, CCDC50, HBP1, SRP9, NIPSNAP2, SNX1, YEATS2, TXNDC5, FECH, PMPCB, NUDT15, MRFAP1, NSUN4, SETD7,
NFIB, ATF7, EID2, EIF5, PRCP, RPS27L, CBX6, ANKRD40, PRNP, ACO1, ARPC2, GTF2A2, RAI1, PIP5K1A, MRPS7, VPS26A, UBE2E3, SSRP1, HINT1, ARMC10, FBXO42, HNRNPA2B1, BNIP3L, NBAS, RPL3,
PLAGL2, ILRUN, ZWILCH, HNRNPK, GNB1, BMERB1, ATP5F1C, EIF5B, EIF3H, POLE4, ACACA, CRLS1, FTH1, USP47, NPEPPS, CWC27, THOC7, HLA-C, COPRS, MRM2, TMEM50A, MAT2B, NAB1, NPR2, USP1,
EIF4E2, CCT4, BLOC1S2, BEX2, RXYLT1, NUP54, S100A10, LAP3, TPD52L2, VLDLR, NPM1, TRMT5, RAD21, USP42, RCAN2, DAD1, NFRKB, NTAN1, TSPAN5, HNRNPD, ITGA7, DNAJA1, PKIB, MIURF, COPB2,
MB21D2, B2M, SMYD2, TARDBP, ALKBH3, ERH, FAM20B, NUDT4, THAP11, MCM7, MKRN2, SOD1, LRPPRC, DZIP1, HAX1, TM2D3, CHCHD2, ADAMTS12, C1orf216, SCAF11, DPYSL2, SNRPF, LGMN, KDM1A, ADI1,
PPHLN1, UBE2Q2, MRPS35, CDK4, ISCA1, BTF3L4, PDLIM1, NNMT, ANKRD9, HSBP1, RWDD1, CDC42, GLS2, MAGED1, HEBP2, AOX1, SUN3, NUP42, ARHGEF12, GNAI1, NSMCE4A, UBE2D3, GOLGA3, PRPF3, ELP2,
SLC71A2, APOBEC3B, MSL3, IRF2BP2, UQCRFS1, CSDE1, KIF26A, EIF3M, DDX52, TAF12, COX7C, TOP2A, UBE2L6, RPUSD4, MXI1, RPS17, ABCE1, FOXN3, NFATC3, COQ10A, RPL4, ABT1, PON2, CLNS1A, PXMP2,
CHCHD3, PURB, SRP14, MAX, WASHC3, TMSB4X, TOMM7, PRELID3A, DUSP28, TMED2, PRICKLE2, SNW1, KDELR3, SLC7A8, ZNF33B, OCIAD1, PRPF4, EIF4G2, SNAP23, EXOSC8, MELK, RBM28, STN1, PHLDB2, PAPOLA,
SDAD1, PRPS2, DNMT1, SH3BGRL, SELENOH, GRK3, RRP8, COG3, SOX9, CENPS-CORT, IER5, MRGBP, MRPL48, SUCLG2, ESYT2, TIMM23, CCT5, TOP1, SRGAP2, PIF1, TBCC, PLEKHA8, MED4, NDUFAB1, AK5,
SLC35F2, TAF9, NADK2, ITCH, NDC1, ID3, RPL7, DDX3X, USP32, BECN1, NDUFA12, ZXDB, SMARCC1, DAGLB, ITGAV, FUNDC1, TPMT, ELP5, ATP6V1A, PSMA4, RNF135, R3HCC1L, MSMO1, GID8, CDC25A,
HMOX1, TUBA1B, ARPC1A, METAP1, NDUFS3, SRFBP1, UBR7, KPNA1, YWHAH, CBFA2T2, RRM2, PCBP2, RHNO1, MPLKIP, TTC3, RNF103-CHMP3, RFC3, AP2B1, NSUN2, GORASP2, TMEM200C, PTPRM, TRIM6-TRIM34, VTA1, UNC13B,
LTO1, AAGAB, PSMA5, HDAC3, CGRRF1, PRKD3, COQ5, DIMT1, CNIH1, SLC25A5, SLC39A10, GLO1, CDCA8, FKBP3, LBR, PPM1M, NAPG, TRAM1, DCUN1D1, PBRM1, ICE2, ACYP1, YWHAG, EMC3, BTN3A3,
RPL23A, ZDHHC16, NHSL2, NCBP2AS2, MYEOV, PGM1, CIAO2A, ZNF410, SDHD, CCDC6, DCPH1, COL8A1, COX7A2, PRKRA, ELAVL1, HMGN1, AQP11, TMEM69, CNBP, POLE3, SMC4, SAMHD1, IST1, SND1, WHR1,
MAP3K7, COX14, KTN1, TEFM, RBBP8, HSP90AB1, IDI1, RPL17-C18orf32, GGH, MCUR1, NME4, RINT1, CMAS, RTL8B, SAP18, CREBZF, SNX18, PDS5A, CNOT11, PAIP2, RBM4, PANK2, NBEAL1, FAF2, DNAJC25-GNG10,
COX6C, LAMTOR5, POLK, PTK2, GPSM2, POLDIP2, EPDR1, TPGS2, PXMP4, RPSA, ANKS1A, FAM161B, RPL34, TSLIG3A, NARS2, ATP11B, NDUFB5, HERC1, HDAC1, SERINC3, BUB1, KNSTRN, MAGEA3, NCOA5, TAB2,
ANKRD2, USP54, HDDC2, KDELR2, FEN1, GZF1, C18orf32, CAMK2N1, PPP2R5C, IWS1, SOAT1, AKR1B1, PGK1, RSAD1, EHBP1, HNRNPDL, LRRC42, CAP1, XPNPEP1, PEPD, LARP6, AMIGO2, ARHGAP5, DEK, MCM3,
RFWD3, RPS16, HNRNPAB, FBXL18, TOMM5, CDK1, ZNF22, SRR, ACLY, TIMM29, MRPL10, FXN, KAT6A, RIOX2, RHOBTB3, NAE1, COX7A2L, SHMT1, RABIF, SDHC, TRAFD1, B4GALT5, CREG1, SON, NDN,
TANC2, RBM3, SETMAR, OPTN, ZMYM3, AFG3L2, SENP2, CLTC, USP28, ANP32B, SLC20A2, SP3, NSMAF, WBP11, SUMO2, RNASE3, ATP5F1E, LLPH, RAD51, AGAP3, CYB561D2, RPS7, HNRNPA0, OAT, CHAF1B,
ADD3, ERGIC2, PPP4R3B, TPR, TUBA1A, TUG1, PANK3, DBI, TXNDC12, RRM2B, CCT2, ZKSCAN5, TUBD1, CKS1B, MRPL58, UTP3, GBE1, RHOB, UBAC1, UBQLN2, GCAT, LSM1, RPS3A, EDIL3, NUP160,
RAB32, TMEM219, SDHAF3, EID1, ARL3, FKBP14, REXO2, NAA20, ATXN10, BORA, SLC25A13, CDYL2, TMEM43, CERS6, RCAN3, ANKRD13D, COA1, DCBLD1, SPARC, DEPDC1B, FBXO21, SPPL2A, DYSF, KATNBL1, TMEM218,
VEGFA, GMPR2, COMMD7, RTL8A, ASRGL1, SLC19A1, MFF, VMP1, C14orf119, PPIA, CFL2, POLR2D, PHF10, COA4, ZNF71, DHX15, CYTL1, TSC22D2, YRDC, NQO2, COMMD2, APTX, STAU1, AZIN2, NDEL1,
MYO10, PCID2, CANX, BUB3, PSMG3, KATNA1, ZNF706, DNAJC9, TMED10, QTGAL, SUMF1, DDIAS, FAM162A, PAQR8, ABI2, NPFFR2, NUFIP2, DERPC, LPIN1, BID, TPI1, HECTD4, STAT2, FUCA2, LSM2,
MYADM, GPBP1, KHDC1, EIF3B, ARGLU1, PSMD10, OSER1, RAB23, ACTN1, JTB, CDIPT, MAGEA4, PRDX1, RMDN3, KRT10, CGGBP1, C15orf61
